# eticlopride-5695

Organism: Homo sapiens
Source: Harmonizome dataset CMAP Signatures of Differentially Expressed Genes for Small Molecules
Set type: small molecule perturbation
Association: gene-small molecule associations by differential expression of gene following small molecule perturbation
Measurement: gene expression by microarray

Increased expression (97):
PPFIBP2, PLAG1, ATF3, RBBP9, NFATC4, RGS1, ADTRP, SYT2, SPHK2, PAX8, TFPI, ZNF224, NRSN2, SEMA6A, HPGD, ADAM3A, AAMDC, L3MBTL1, UBXN1, LILRB2, DDX60, FGF18, ATP8A1, MMP3, MAPRE3,
NFX1, RIPOR2, RPS6KA6, PEX6, TSSK2, MTMR8, SLC6A20, SLC17A2, MST1R, FGF1, OASL, ZFHX2, PDAP1, INHBE, LOC79999, PRDM9, TIMP3, GJA4, HOXB2, CABP1, CLCN6, IRS2, GPR37, GPR143, HAS2,
STRA6, MDFI, BHMT2, MCAM, PRO2964, LEFTY2, COL6A1, SATB1, SLC4A4, PHF7, RGS14, TNFSF11, DCC, ITGB7, CDC42, SYP, IFIT3, EGFR, ZFPL1, TRBC1, PPP1R15A, IFIT1, C8A, ZNF222, COPE,
GLIPR1, TRIB2, DCT, ZNF235, CXCR4, IFIT2, MYL4, DOP1B, PTGS1, DRICH1, LOXL3, HTR2B, IFI16, SAMD4A, GRM8, SYK, RUNX1, SSX3, EPB41L3, PHKG1, SEC14L2, VLDLR

Decreased expression (98):
PDK4, IMPDH1, ARHGEF16, SND1-IT1, BAHCC1, ZNF324, ARHGDIB, PIGQ, DCAF13, S100A4, EN2, ZNF552, ITPKB, CNN2, CCT6B, ZNF16, RAD51B, RNPEPL1, CCDC85C, GBP2, ABHD18, DUSP2, SPRYD7, LAX1, LYRM9,
VPS39, LMO2, RUSC2, SLC25A23, INO80D, MMP2, MRPL2, IFNAR1, AP1B1, ZNF696, GPR27, CASKIN2, NPM3, SLC12A8, HDAC11, CLDN1, UBQLN4, SYNC, ANKFY1, NDRG1, SP1, PIK3R2, TEP1, ATP8B2, IFI35,
LAMA3, CHKB, BMP15, PARP16, TDRD12, GNL1, DNAJA4, NFE2L3, RNF39, GSTA4, LMNB1, ZNF35, TMEM209, PLEKHM2, IFI27, ACTL8, TASL, DRC9, CAPG, ALS2CL, MPP2, SLC8B1, INCENP, KIAA0319L, ARRB2,
CRYBB2P1, HOXA4, TUT1, SDC3, IRAK4, TRABD, ACTR8, MBNL3, MAP7D1, SLC26A6, KITLG, SLC38A12, JMJD4, TREM1, GPR3, KCNF1, CHST11, BMP4, RPGRIP1L, KCNK15, CPTP, MAP3K6, EXOC6B
